CRCGN012_HEPG2_24H:A17
Homo sapiens, Harmonizome dataset Carcinogenome Chemical Perturbation Carcinogenicity Signatures

3-chloro-p-toluidine 2.52 um perturbation at 24 h in HEPG2 (Carcinogenome)

Set type: small molecule perturbation
Association: gene-small molecule perturbation associations by differential expression of gene following small molecule perturbation
Measurement: gene expression by L1000 assay

Increased expression (23):
- ABCC5 (ATP binding cassette subfamily C member 5)
- NUDT9 (nudix hydrolase 9)
- CSK (C-terminal Src kinase)
- PRR15L (proline rich 15 like)
- INPP4B (inositol polyphosphate-4-phosphatase type II B)
- MLLT11 (MLLT11 transcription factor 7 cofactor)
- CHMP6 (charged multivesicular body protein 6)
- IDE (insulin degrading enzyme)
- EGF (epidermal growth factor)
- PPARG (peroxisome proliferator activated receptor gamma)
- AMDHD2 (amidohydrolase domain containing 2)
- GPER1 (G protein-coupled estrogen receptor 1)
- NR3C1 (nuclear receptor subfamily 3 group C member 1)
- MOK (MOK protein kinase)
- HYOU1 (hypoxia up-regulated 1)
- P4HTM (prolyl 4-hydroxylase, transmembrane)
- IKZF1 (IKAROS family zinc finger 1)
- CDPF1 (cysteine rich DPF motif domain containing 1)
- NOSIP (nitric oxide synthase interacting protein)
- CHN1 (chimerin 1)
- RPL39L (ribosomal protein L39 like)
- IKBKE (inhibitor of nuclear factor kappa B kinase subunit epsilon)
- ZNF589 (zinc finger protein 589)

Decreased expression (15):
SLC35F2 ZMIZ1 MRPS16 CNDP2 CCNB1 C2CD5 DERA MAP4K4 NRIP1 MRPS2 CAMK2N1 MAPK13 NT5DC2 MNT TLE1
